# BA-95-YU85_0.1uM

Organism: Homo sapiens
Source: Harmonizome dataset NIBR DRUG-seq U2OS MoA Box Gene Expression Profiles
Set type: drug perturbation
Association: gene-drug perturbation associations by differential expression of gene following drug perturbation
Measurement: gene expression by RNA-seq

Dose=0.1uM, Bag-956, Phosphatidylinositol 3-Kinase (PI3K) Inhibitors;Phosphoinositide dependent Kinase (PDK) 1 Inhibitors targeting AKT1, PDPK1, PIK3CA, PIK3CD, ATR (Novartis, 24882589)

Increased expression (34):
- RPL32 (ribosomal protein L32)
- RPL15 (ribosomal protein L15)
- RPL31 (ribosomal protein L31)
- SERPINE1 (serpin family E member 1)
- NOP53 (NOP53 ribosome biogenesis factor)
- RPL37 (ribosomal protein L37)
- CLPTM1L (CLPTM1 like)
- MT2A (metallothionein 2A)
- TAGLN (transgelin)
- ACTG1 (actin gamma 1)
- RPL3 (ribosomal protein L3)
- PPDPF (pancreatic progenitor cell differentiation and proliferation factor)
- SH3BGRL3 (SH3 domain binding glutamate rich protein like 3)
- PMEPA1 (prostate transmembrane protein, androgen induced 1)
- MRPL13 (mitochondrial ribosomal protein L13)
- ITGB5 (integrin subunit beta 5)
- RACK1 (receptor for activated C kinase 1)
- FLNA (filamin A)
- EEF1D (eukaryotic translation elongation factor 1 delta)
- CD151 (CD151 molecule (Raph blood group))
- GRN (granulin precursor)
- NPC2 (NPC intracellular cholesterol transporter 2)
- CKLF (chemokine like factor)
- RPL28 (ribosomal protein L28)
- RPL23 (ribosomal protein L23)
- RPL12 (ribosomal protein L12)
- RPS18 (ribosomal protein S18)
- CST3 (cystatin C)
- CD44 (CD44 molecule (IN blood group))
- TGM2 (transglutaminase 2)
- RPL29 (ribosomal protein L29)
- RPS4X (ribosomal protein S4 X-linked)
- TAF4B (TATA-box binding protein associated factor 4b)
- RPS11 (ribosomal protein S11)

Decreased expression (37):
- DDIT4 (DNA damage inducible transcript 4)
- PHGDH (phosphoglycerate dehydrogenase)
- LOC112694756 (uncharaterized LOC112694756)
- JPT1 (Jupiter microtubule associated homolog 1)
- PGK1 (phosphoglycerate kinase 1)
- TPI1 (triosephosphate isomerase 1)
- TMSB4X (thymosin beta 4 X-linked)
- SCD (stearoyl-CoA desaturase)
- KRT10 (keratin 10)
- UPP1 (uridine phosphorylase 1)
- CHAC1 (ChaC glutathione specific gamma-glutamylcyclotransferase 1)
- PSMB6 (proteasome 20S subunit beta 6)
- ANAPC11 (anaphase promoting complex subunit 11)
- UBL5 (ubiquitin like 5)
- HAX1 (HCLS1 associated protein X-1)
- CCT7 (chaperonin containing TCP1 subunit 7)
- UQCR10 (ubiquinol-cytochrome c reductase, complex III subunit X)
- ZPR1 (ZPR1 zinc finger)
- DENR (density regulated re-initiation and release factor)
- ATP5F1E (ATP synthase F1 subunit epsilon)
- COX8A (cytochrome c oxidase subunit 8A)
- NDUFA11 (NADH:ubiquinone oxidoreductase subunit A11)
- ATP5MC1 (ATP synthase membrane subunit c locus 1)
- ATP5MF (ATP synthase membrane subunit f)
- EIF3C (eukaryotic translation initiation factor 3 subunit C)
- SH3D19 (SH3 domain containing 19)
- LMNA (lamin A/C)
- POLR2L (RNA polymerase II, I and III subunit L)
- NDUFS5 (NADH:ubiquinone oxidoreductase subunit S5)
- CXCL14 (C-X-C motif chemokine ligand 14)
- DTYMK (deoxythymidylate kinase)
- TIMM8B (translocase of inner mitochondrial membrane 8 homolog B)
- ROMO1 (reactive oxygen species modulator 1)
- UQCRQ (ubiquinol-cytochrome c reductase complex III subunit VII)
- PSMB5 (proteasome 20S subunit beta 5)
- GSN (gelsolin)
- MRPL14 (mitochondrial ribosomal protein L14)

Link: https://pubchem.ncbi.nlm.nih.gov/compound/24882589
